Organism: Homo sapiens
Source: Harmonizome dataset LINCS L1000 CMAP Signatures of Differentially Expressed Genes for Small Molecules
Set type: small molecule perturbation
Association: gene-small molecule associations by differential expression of gene following small molecule perturbation
Measurement: gene expression by L1000 assay

Increased expression (101):
1060P11.3, ABCA8, ABL1, ANKRD11, AREG, ASNS, ATF3, CADM1, CCNL1, CD24, CDKN1B, CEBPD, CFD, CLIC4, COL9A3, CSRP1, CTH, CYBA, CYP1A1, DDIT3, DDIT4, DMTF1, DNAJB1, DUSP1, EGR1,
EGR2, EGR3, EIF1, EREG, FOS, FOSB, FOSL1, FOXO3, GADD45A, GATA3, GEM, GNAS, GPATCH8, GREM1, GUSBP11, HERPUD1, HMGCR, HSPA6, HSPH1, IFITM1, IFRD1, IGF1R, IGFBP7, IGHD, IGHM,
IGKV1-5, IGKV3-20, IGKV4-1, IGL, IGLJ3, IGLL3P, IGLV1-40, IGLV2-23, IL6, INPP4B, INSIG1, JCHAIN, JUN, KLF4, KLF6, KLF9, LYZ, MAP7, MBNL2, MGP, MT1X, MTHFD2, MYC, MYOF, NFIL3,
NR4A1, NR4A2, NR4A3, PALLD, PFN2, PHLDA1, PIK3R1, PPP1R15A, PTGS2, RAB2A, RHOB, S100P, SLC7A5, SMAD3, SPRY2, STX1A, TAC1, TENT5C, TFF3, TIPARP, TRIB3, TSC22D1, TSC22D2, XBP1, YWHAE,
ZFAND5

Decreased expression (40):
MME PAPSS2 ADGRF5 PECAM1 SOSTDC1 LBR ETV5 PIN1 SCNN1A NOTCH3 APLP2 ZDHHC6 BCL11A GJA1 ZMYND8 PTN WT1 MAT2A PCGF2 ENC1 TNFSF10 CD93 TFPI PBX3 HAT1
NUSAP1 ADGRL2 KRT7 PTPRE TRIM14 CA12 HPGD S100A2 THSD7A ROBO1 LAMP3 MAOA LBH HOXC6 PODXL

Gene set: BRD-K10705233_GW405833 hydrochloride_SKMEL28_6.0_h_40.0_um
